Experiment: NFYA KD MOUSE GSE56838 CREEDSID GENE 1341 UP
Species: Mus musculus (genes given as human orthologs)
Database: ChEA3 benchmark signatures
Content: genes that go up after a single transcription factor is knocked out, knocked down or overexpressed (GEO study)

Genes (205):
SLC25A24, TAFA1, SOX2-OT, MYL9, KLHL5, EIF1B, GADD45G, GATA3, PTBP2, NCKAP5, NFYC, DUSP5, PHLDB2, VGF, LY96, THBS1, CDKN2A, SDC4, ELOVL4, TADA2B, CACHD1, TNFRSF12A, ID3, CCN2, RLIM,
MICALL1, JUN, LENG1, INSM1, TULP4, PTGS2, LRRC75A, PLIN2, SMAD6, CXCL16, GULP1, CDKN2B, SLC22A23, ALX3, CRLF1, PHLDA1, KRT18, HS3ST1, SLC25A31, LPAR4, TBCEL, ID4, RASSF6, HOXA1, KRT8,
DYNLT3, PDLIM7, TRIP6, MFHAS1, TDRKH, SYCP3, ANXA1, TUSC1, GSN, IL33, ATP1A4, DRC8, HSPA1A, CYB5D1, LEF1, WLS, RBM46, RNF169, MLF1, SBSN, CD80, CSRP1, TEAD1, VNN1, PMP22,
PCDH8, UBE2J1, KBTBD3, HMOX1, DDX4, TNFRSF13B, TAGLN, CRLF2, CAPN3, FGFBP1, CLU, ADAMTS1, NMNAT1, GPC4, DDIT4L, KCNK2, FGFBP3, PGAP4, SOX11, AHSG, PRRG4, CREBBP, CEBPD, RNF217, SCML2,
ZEB2, NGLY1, AHNAK2, EN2, TIMP3, ANKRD34B, NXF2, PGBD5, IFRD1, SLC35D3, NRIP3, RNF128, THAP2, PDPN, AMFR, OPTN, CCDC158, TMEM59L, CDKN2AIP, BMPER, CITED1, CTSH, SRSF12, MOSPD1, PROCR,
SYCP2, INO80C, GRIP1, SLC48A1, CCDC174, SPRED3, TAF7L, SLC30A4, CRABP2, GLIPR1, GINM1, PTPN9, PARP12, TOR1AIP1, CNPPD1, SOCS5, PERP, CAMK2N2, CPEB2, SAMD4A, PIM2, CPM, PFN2, LPAR6, CEBPB,
BMI1, CCN1, MIR22HG, CRIM1, PRKD1, LANCL2, LHFPL6, FAM199X, HMGA2, MRC1, ATF3, EIF5A2, TCHH, GYG1, BTBD18, IRX5, ANXA3, ID2, ANKRD1, H4C2, STBD1, PHF20L1, ALG13, TSC22D2, TRAM1L1,
PHLDA3, SLC40A1, SALL2, SQSTM1, TLN1, CPEB1, LPP, LACTB, DZANK1, CHIC1, ETS1, TCEAL7, ITFG2, GCLC, COCH, MBNL3, OTX2, ZFHX3, ATF5, KLF6, NBEA, F3, GKAP1, RBM22, DUSP4,
ILK, SOS2, RASSF1, TENT5A, INAFM2
